Organism: Homo sapiens
Source: Enrichr library LINCS L1000 Chem Pert
Set type: genes differentially expressed after treatment with a drug or compound
Resource: https://clue.io/

Up-regulated or higher (42):
P2RY13, GGCX, NPRL3, CYP51A1, CCNA2, BMP10, ALDH3A2, HIC2, ACTL7A, ARIH1, ANK1, CTTN, ADAMTS8, C1orf35, CEBPD, CLEC16A, PRG4, APBA1, MTCL1, CASP6, CCDC85B, ETHE1, FBXO11, SORBS3, ANKRA2,
CLDN15, FGA, ASMT, CEP68, SOS2, PRKX, KCNAB1, MARS1, CLU, ADK, ARHGAP22, MOG, BABAM1, MIA2, DPYSL4, PROS1, ARHGAP19

Down-regulated or lower (135):
ACOT13, ACTB, ACTN4, ACTR5, ADAM20, ADAM5, ADCY1, ADGRE3, ADSS2, ALOX12, ALOX12B, AMBRA1, AMD1, AMH, ANK2, ANKRD12, ANKRD2, ANKRD27, ANKRD36BP2, ANXA3, APAF1, APMAP, APPBP2, ARAP3, ARHGAP25,
ARHGAP26, ARHGDIB, ARHGEF10, ARHGEF40, ARID4A, ARL1, ARMC8, ARSB, ASB1, ATP5MJ, ATP6V0A1, ATP6V1D, ATP8B4, B3GAT3, BAD, BCAR3, BCKDHB, BCL6, BOP1, BTN3A1, C2CD2, CAT, CCND2, CD47, CD84,
CD86, CDC14B, CDC16, CDC27, CDH18, CDKL5, CEP97, CES3, CHIC2, CIAO3, CLDN9, CNIH1, CNOT4, COA1, COL4A6, COL5A1, COX5B, CYP2D6, DBN1, DCAKD, DDOST, DDX28, DEGS1, DLGAP1, DOK4,
DUSP3, EED, EIF4EBP1, ELMO1, ENPP1, ERVMER34-1, FERMT2, FGF18, FGFR2, FOLH1, FRAT1, FRAT2, FTSJ1, FUBP1, FUT2, FXYD3, GABRG2, GAP43, GATA1, GFI1B, GK, GNB3, GNPDA1, GORASP2, GPATCH3,
GPR25, GPX7, GRK3, GUCA2B, GUCY1A2, H2AC4, H2AC8, H2AZ2, H2BC5, HAMP, HLA-DRA, HNRNPC, HROB, IRF5, KIFBP, LAGE3, LSR, MAPKAPK2, MYL9, NUS1P3, OR2J3, OXCT1, PIP4K2B, PSME2, RECK,
SACK1E, SMC4, SNCA, STAT5B, TFDP1, TGFBR2, TIMM17B, TRAM2, UBE2J1, ZC2HC1C

Gene set: CPC011 VCAP 24H-wortmannin-10.0
